# Tagger Swiss Army Knife GSE123420 1

Organism: Mus musculus
Source: Enrichr library RNAseq Automatic GEO Signatures Mouse
Set type: genes differentially expressed between conditions of a GEO RNA-seq study

Up-regulated or higher (250):
Tac1, Coch, Elmod1, Fkbp3, Agfg2, Vip, Pacsin2, Ankrd63, Lingo3, Cplx1, Dnajc7, Pja1, Sst, Itm2c, Uqcrfs1, Rbmxl1, Atp1b1, Plppr1, Gsto1, Fkbp4, Ido1, Atp5f1b, Baiap2, Pvalb, Necab2,
Scg5, Atp5mc3, Scn4b, Arpp21, Upf3b, Ptpn5, Serpina9, Ap1s2, Gnb5, Kcnip2, Ubb, Ppp1r1b, Fahd2a, Emd, Mpped2, Cend1, Sub1, Cct7, Gm8355, Ywhaz, Gmpr, BC030500, Slc25a4, Jakmip1, Cbr1,
Apex1, Drd2, Drd1, Filip1, Marchf4, Mafb, Timm44, Diras1, Adissp, Penk, Cog7, Aarsd1, Slc35d3, Psmd4, Lancl1, Gabrg2, Cacna2d3, Rarb, Mdh2, Emc4, Bag5, Mcts1, Gpr83, Ric8b, Dclk3,
Asic4, Atp5f1c, Psmd6, Sh3rf2, Sertad4, Lhx6, Dlat, Ilf2, Isl1, Spata13, Tpm1, Tpm2, Lzts3, Cox5a, Cdc42ep3, Ankmy2, Sox1, Ruvbl1, Nt5e, Foxp2, Serpini1, Camkv, Gad1, Rxrg, Rasgrp2,
Tox2, Ngrn, Klf16, Ankrd34b, Rasd2, Lpl, Vma12, Fkbp1a, Prkch, Gcnt2, Chga, Npy, Ndufab1, Scube3, Eid2, C1qbp, Itgb1bp1, Adora2a, Shb, Lmo2, Gnal, Rerg, Bzw2, Ldhb, Crhbp,
Ahdc1, Pgk1, Clspn, Cited2, Fgf11, Gng7, GM28048, Hnrnpab, Arx, Ppa1, Hpca, Fam216a, Eno2, Nrip2, Mrpl41, Sart1, Cbx4, Scg2, Dap3, Cacnb1, Slc32a1, Clip4, Maged1, Pcp4, Bex1,
Cbr3, Six3, Gm5281, Dnajc2, Ppp1cc, Kcnab1, Dlx2, Pnma8b, Pde1b, Ndn, Htr1b, Gpr88, Atp6v1d, Prkar2b, Ndufv2, Cd4, Slc35g2, Vwc2, Nog, Pcp4l1, Mrpl44, Sowaha, Ccdc184, Bcl11b, Rbp4,
Cdh13, Nsg1, Mdh1, Nrsn2, Sdhb, Hmgb3, Zfp385a, Actg1, Atp5pd, Psmb7, Krt9, Cdkn2d, Dlx6, Rab3b, Ndufs4, Ndrg4, Mchr1, Foxo1, Wbp11, Dnaja1, Zcchc12, Ablim2, Rgs2, Pdyn, Meis3,
Pnoc, Kcna5, Atp5f1a, Tmem158, Sp9, Nsg2, Dlx5, Dffa, Creld1, Rgs9, Galntl6, Atp6v1e1, Hdgfl2, Ndufaf5, Slc25a5, Fam110b, Rrp1, Tlnrd1, Syndig1l, Necap1, Rem2, Stip1, Spock3, Pnpo, Dlx1,
Foxp1, Dmap1, Atp5po, Syt6, Adcy5, Meis2, Rpp25, Psmc2, Dgat2, Ciapin1, Bex2, Nxph1, Auh, Nap1l5, Ppp1r2, Gpr6, Suclg1, Rundc1, Atp5pb, Gm8797, Gtf2f1, Kcnip1, Cpne5, Mn1, Sod1

Down-regulated or lower (250):
2310022B05Rik, Abhd4, Acot11, Acsbg1, Acsf2, Agt, Aldh1a1, Aldh1l1, Anln, Apcdd1, Apod, Apoe, Appl2, Aqp4, Arhgef10, Asrgl1, Atp1a2, Atp1b2, Atp6-ps, Axl, Bcas1, Bgn, Bmpr1b, C1ql3, Ca10,
Ca14, Ca2, Cbln3, Ccdc190, Cd34, Cd82, Cd9, Cers2, Chpt1, Cldn10, Cldn11, Cmtm5, Cmtm6, Cryab, Csrp1, Ctdsp1, Ctso, Ctss, Cx3cr1, Cyp2j9, Daam2, Dbi, Dio2, Dkk3, Dock1,
Ednrb, Elovl2, Enpp2, Enpp6, Epas1, Epb41l2, Ermn, Etv1, Evi2a, Ezr, F3, Fa2h, Fads1, Fads2, Fam107a, Fermt2, Fgfr2, Fgfr3, Frmd8, Fyco1, Gab1, Gatm, Gfap, Gja1, Gjb6,
Gjc3, Gltp, Glul, Gm28438, Gna13, Gng12, Gpam, Gpr17, Gpr37, Gpr37l1, Gramd2b, Grin2c, Gstm1, Hba-a1, Hbb-bs, Hepacam, Igf2, Igfbp5, Itgb5, Itih3, Itih5, Itpkb, Itprid2, Jam2, Kcnj10,
Kcnj16, Klhdc7a, Lama2, Lcat, Litaf, Lpar1, Lrig1, Lrp4, Ly6c1, Magt1, Mal, Mcc, Mlc1, Mllt6, Mmd2, Mobp, Mog, Msn, mt-Atp8, mt-Co1, mt-Co2, mt-Co3, mt-Cytb, mt-Nd1, mt-Nd2,
mt-Nd4, mt-Nd4l, mt-Nd5, mt-Nd6, Mt2, Mag, Mtrnr2l7, Myo6, Myrf, Nde1, Ndrg1, Ndrg2, Neurod1, Neurod6, Nfia, Nherf1, Npc1, Cnp, Nrn1, Nrsn1, Ntsr2, Nwd1, Olfml1, Olig1, Olig2,
Opalin, Pacs2, Paqr8, Pbxip1, Pcdhgc3, Pdgfra, Pdlim5, Pex5l, Phldb1, Pla2g7, Plaat3, Plekhb1, Plekhg1, Plekhg3, Pllp, Plp1, Plpp3, Pltp, Plxnb1, Pmch, Pon2, Ppp1r3c, Prelp, Prex2, Mbp,
Prkd3, Prr18, Psat1, Pter, Ptgds, Ptprz1, Pmp22, Qki, Rab31, Rapgef4, Rassf2, Reep3, Rftn2, Rhog, Rorb, S100a1, S100a16, S100b, S1pr1, Sash1, Scara3, Scd1, Scd2, Sdc4, Selenop,
Sema4d, Sft2d2, Slc12a2, Slc14a1, Slc17a6, Slc1a2, Slc1a3, Slc25a18, Slc38a3, Slc39a12, Slc44a1, Slc6a11, Slc6a9, Slc7a10, Sparc, St18, Sv2b, Tbr1, Timp3, Timp4, Tjp2, Tlcd1, Tmbim1, Tmem163, Tmem229a,
Tmem278, Tmem63a, Tns3, Trank1, Trf, Tril, Trpm3, Tshz2, Tspan15, Tspan2, Ttyh1, Ttyh2, Ucp2, Ugt8a, Unc5b, Vamp3, Vcam1, Vim, Vsir, Vtn, Vxn, Wipi1, Xaf1, Zcchc24, Zfp36l1

Study: GSE123420
